# ULK-101_HS-578T

Organism: Homo sapiens
Source: Harmonizome dataset Tahoe Therapeutics Tahoe 100M Perturbation Atlas
Set type: drug perturbation
Association: gene-drug perturbation associations by differential expression of gene following drug perturbation
Measurement: gene expression by RNA-seq

ULK-101 perturbation in HS-578T cell line (Tahoe Therapeutics)

Increased expression (100):
CXCL8, IGFBP3, PLOD2, COL6A3, FNDC3B, NKAIN3, SPOCK1, CDH13, HIVEP2, PSD3, GBE1, TRIO, NPM1, STC1, PDE10A, ZSWIM6, JARID2, NAV2, ITGA2, CD44, SOD2, VMP1, PPFIBP1, HMGA2, PABPC1,
STAT1, ERRFI1, AKT3, GOLGB1, WWTR1, VEGFA, GLIS3, RND3, ARRDC3, SDC2, JUN, ATP13A3, ASPH, EDIL3, IL6, SON, CANX, NR3C1, FBN1, PGM3, ZBTB20, MMAB, MLF1, PHLDA1, INHBA,
MACF1, LIMS1, LOC102724023, EGFR, ST3GAL1, RASA2, ZFAND3, IL6ST, EIF2AK2, STK10, COL3A1, PPP1R15A, MYO10, KDM7A, MAP4K4, SP100, ZBTB38, NOTCH2, TNFAIP3, RAB2A, PICALM, BNIP3L, ARIH1, LTBP1, KCNMA1,
FAM107B, OSMR, SEMA5A, YWHAZ, RAB7A, HDAC9, EIF4G1, CSPP1, PALM2AKAP2, FMNL2, COPA, DST, EXT1, CD109, SLC4A7, LAMC1, DUSP6, NAV1, LPP, ANKH, EGR1, EEF1A1, MAML2, PLSCR1, GLS2

Decreased expression (100):
- COL1A1 (collagen type I alpha 1 chain)
- SPARC (secreted protein acidic and cysteine rich)
- HSPA5 (heat shock protein family A (Hsp70) member 5)
- GAPDH (glyceraldehyde-3-phosphate dehydrogenase)
- SERPINE1 (serpin family E member 1)
- PTMA (prothymosin alpha)
- VIM (vimentin)
- FTL (ferritin light chain)
- RPL35A (ribosomal protein L35a)
- NDRG1 (N-myc downstream regulated 1)
- TIMP3 (TIMP metallopeptidase inhibitor 3)
- TGFBI (transforming growth factor beta induced)
- HLA-B (major histocompatibility complex, class I, B)
- TMSB10 (thymosin beta 10)
- TPT1 (tumor protein, translationally-controlled 1)
- COL1A2 (collagen type I alpha 2 chain)
- IER3 (immediate early response 3)
- MT2A (metallothionein 2A)
- RPL37A (ribosomal protein L37a)
- TM4SF1 (transmembrane 4 L six family member 1)
- UQCRB (ubiquinol-cytochrome c reductase binding protein)
- RPS6 (ribosomal protein S6)
- CAVIN1 (caveolae associated protein 1)
- RPLP2 (ribosomal protein lateral stalk subunit P2)
- WSB1 (WD repeat and SOCS box containing 1)
- S100A10 (S100 calcium binding protein A10)
- RPS3 (ribosomal protein S3)
- TPM4 (tropomyosin 4)
- ACTG1 (actin gamma 1)
- PLAUR (plasminogen activator, urokinase receptor)
- CALD1 (caldesmon 1)
- ANXA2 (annexin A2)
- PTP4A2 (protein tyrosine phosphatase 4A2)
- ERO1A (endoplasmic reticulum oxidoreductase 1 alpha)
- RRBP1 (ribosome binding protein 1)
- RPS8 (ribosomal protein S8)
- EIF1 (eukaryotic translation initiation factor 1)
- P4HA2 (prolyl 4-hydroxylase subunit alpha 2)
- RPL38 (ribosomal protein L38)
- CHCHD2 (coiled-coil-helix-coiled-coil-helix domain containing 2)
- RPS24 (ribosomal protein S24)
- RPL9 (ribosomal protein L9)
- ADM (adrenomedullin)
- RPS29 (ribosomal protein S29)
- RPS27A (ribosomal protein S27a)
- SETD5 (SET domain containing 5)
- TMEM158 (transmembrane protein 158)
- RPL31 (ribosomal protein L31)
- SLC38A2 (solute carrier family 38 member 2)
- S100A9 (S100 calcium binding protein A9)
- RPL28 (ribosomal protein L28)
- RPL30 (ribosomal protein L30)
- RPL11 (ribosomal protein L11)
- FAM162A (family with sequence similarity 162 member A)
- RPLP1 (ribosomal protein lateral stalk subunit P1)
- FKBP10 (FKBP prolyl isomerase 10)
- RPS25 (ribosomal protein S25)
- HSP90B1 (heat shock protein 90 beta family member 1)
- NUCKS1 (nuclear casein kinase and cyclin dependent kinase substrate 1)
- SEPTIN7 (septin 7)
- GNAS (GNAS complex locus)
- BBX (BBX high mobility group box domain containing)
- USP3 (ubiquitin specific peptidase 3)
- SF3B2 (splicing factor 3b subunit 2)
- VDAC1 (voltage dependent anion channel 1)
- TIMP1 (TIMP metallopeptidase inhibitor 1)
- RPL13A (ribosomal protein L13a)
- KDM3A (lysine demethylase 3A)
- CALR (calreticulin)
- RPL36 (ribosomal protein L36)
- PRPF40A (pre-mRNA processing factor 40A)
- RPL8 (ribosomal protein L8)
- HMGB1 (high mobility group box 1)
- RPS13 (ribosomal protein S13)
- RPS12 (ribosomal protein S12)
- RBM39 (RNA binding motif protein 39)
- PGK1 (phosphoglycerate kinase 1)
- SLC25A37 (solute carrier family 25 member 37)
- RPL7A (ribosomal protein L7a)
- KPNB1 (karyopherin subunit beta 1)
- SERPINE2 (serpin family E member 2)
- PPIB (peptidylprolyl isomerase B)
- DSTN (destrin, actin depolymerizing factor)
- MYL12A (myosin light chain 12A)
- RPL26 (ribosomal protein L26)
- LAMB3 (laminin subunit beta 3)
- RPS15 (ribosomal protein S15)
- DNAJC1 (DnaJ heat shock protein family (Hsp40) member C1)
- ANKRD10 (ankyrin repeat domain 10)
- CALM1 (calmodulin 1)
- MYL12B (myosin light chain 12B)
- SH3BGRL3 (SH3 domain binding glutamate rich protein like 3)
- LMNA (lamin A/C)
- KCTD9 (potassium channel tetramerization domain containing 9)
- PXDN (peroxidasin)
- THY1 (Thy-1 cell surface antigen)
- FSTL1 (follistatin like 1)
- RPL37 (ribosomal protein L37)
- RPS21 (ribosomal protein S21)
- MTDH (metadherin)
